Organism: Homo sapiens
Source: Enrichr library HDSigDB Human 2021
Set type: gene signatures collected for Huntington's disease research
Resource: https://www.hdinhd.org/

Genes (1124):
AADACL2, AAGAB, ABCA12, ABCC1, ABCC5, ABCD3, ABCD4, ABHD1, ABHD5, ABHD6, ABI1, ABR, ABTB2, ACAD11, ACAD9, ACAP3, ACER1, ACHE, ACKR4, ACOT9, ACP3, ACSL5, ACTR2, ACVR2A, ADAD2,
ADAM17, ADAMTS14, ADCY3, ADGRF4, ADGRG6, ADGRV1, ADORA2B, ADORA3, ADSS2, ADTRP, AFG1L, AGGF1, AGRN, AHI1, AHR, AHRR, AKNAD1, ALDH3A1, ALDH3B2, ALG12, ALKBH8, ALOX12, ALOX12B, ALOX5, ALOXE3,
ALS2CL, AMBRA1, AMIGO3, ANAPC2, ANGEL1, ANKMY2, ANKRD11, ANKRD35, ANKRD49, ANLN, ANO1, ANO3, ANO7, ANO8, ANO9, ANXA1, ANXA2, ANXA2P2, ANXA7, ANXA8, ANXA8L1, ANXA9, AP1AR, AP1B1, AP1G2,
AP1S3, AP3M1, APH1B, ARAP2, ARF3, ARHGAP1, ARHGAP24, ARHGAP27, ARHGAP32, ARHGAP33, ARHGAP40, ARHGEF4, ARHGEF5, ARMC2, ARPC2, ARPIN, ARRDC3, ARSA, ARSJ, ART4, ARVCF, ASB13, ASPRV1, ATF7IP, ATL3,
ATM, ATMIN, ATP10B, ATP2B1, ATP2B4, ATP2C2, ATP6V1C2, ATRX, ATXN3, AUTS2, B4GALNT2, BAIAP2, BCAM, BCS1L, BICD2, BIRC6, BIVM, BNIPL, BPNT2, BRAP, BRD9, BRIP1, BTBD3, BTC, BUB1B-PAK6,
C2CD2, CA13, CAB39L, CABLES2, CACNA1E, CALM1, CALM2, CALM3, CALML5, CAMK1D, CAMSAP3, CAP1, CAPG, CAPN1, CAPN10, CAPN15, CAPN7, CAPN9, CAPNS2, CAPSL, CASK, CASP1, CASP14, CASP2, CASZ1,
CBLC, CBR3, CCDC120, CCDC142, CCDC27, CCDC3, CCDC63, CCDC71, CCHCR1, CCR4, CD109, CD207, CD82, CD9, CDC42BPG, CDC50B, CDCA7L, CDCP1, CDH1, CDIN1, CDK5R1, CDKL2, CDS1, CDSN, CEACAM19,
CELSR1, CENPC, CENPO, CENPU, CEPT1, CERK, CES2, CFAP57, CGAS, CHD7, CHDH, CHIT1, CHL1, CHMP3, CHRM4, CHRNB4, CHST3, CIMIP2B, CIT, CKAP2L, CKMT1A, CKMT1B, CLASP2, CLCA2, CLCC1,
CLCN4, CLDN23, CLDND1, CLEC2D, CLIC1, CLIP4, CLPTM1, CLTB, CMTM6, CNN2, CNNM4, CNTD1, CNTROB, COBL, COL17A1, COL23A1, COL4A5, COL7A1, COPG2, CORO1C, CPA4, CPNE3, CPSF7, CPTP, CPXM2,
CRIP2, CRLF1, CRYAA, CRYBG3, CSK, CSNK2A2, CSTA, CTNNAL1, CTNNBIP1, CTNND1, CTNND2, CTTNBP2, CYB561, CYB561A3, CYFIP1, CYFIP2, CYP2B6, CYP2J2, CYP2R1, CYP2W1, CYP39A1, CYP3A43, CYP3A5, CYP4A11, CYP4A22,
CYP4F22, CYP4F3, CYSRT1, DAAM1, DAB1, DARS2, DBNL, DDR1, DEK, DENND1B, DENND2C, DENND2D, DET1, DFFA, DGCR8, DGKA, DGKE, DHCR7, DIAPH3, DIP2B, DKKL1, DLG2, DLG3, DLK2, DMKN,
DNAAF1, DNAJB1, DNAJC13, DNAJC14, DNMT1, DNPEP, DOLPP1, DOP1B, DPP3, DSC3, DSG1, DSG3, DSP, DSTN, DTX2, DUSP22, DYNLT3, DZIP1, EDARADD, EEA1, EEF2K, EFNA3, EFS, EGFL6, EI24,
ELK1, ELL3, ELMO3, ELMOD1, ELOVL1, EML2, EMP2, ENDOV, EP400, EPB41L4A, EPB41L4B, EPHA1, EPHB6, EPHX3, EPN3, EPPK1, EPS15L1, EPS8L2, ERBB2, ERCC4, ERCC6L2, ERICH1, ERLIN1, ERLIN2, ERMP1,
ESRP1, ESRP2, ETV3, ETV6, EVPL, EXOC1, EXOC3, EXOC6B, EXOC7, EXPH5, F2R, F2RL1, FAAH, FABP6, FAM110C, FAM111A, FAM114A2, FAM124B, FAM20B, FAM234B, FAM241B, FAM81A, FANCB, FANCG, FAT2,
FBXO3, FBXO9, FCHO1, FDPS, FER, FERMT1, FGFR3, FHDC1, FNDC9, FRK, FRMPD1, FSTL3, FUCA2, FUT1, FUT2, FUT2BP, FXYD3, FZD10, GAB1, GAL3ST1, GAL3ST4, GALNT11, GALNT7, GBA2, GCH1,
GDPD2, GDPD3, GEMIN4, GGA2, GGCT, GGT6, GGTA1, GID4, GID8, GINS2, GIPC1, GJB3, GJB5, GKN1, GLDC, GLTP, GNA13, GNA14, GNA15, GNAI3, GNB2, GNG12, GNG4, GNPTG, GPC2,
GPLD1, GPR107, GPR141, GRAMD1C, GRAMD2B, GRHL2, GRHL3, GRID2IP, GRIN2D, GRK2, GRK3, GRM2, GRM4, GSK3B, GSN, GSTA1, GSTA2, GSTA3, GSTA5, GSTO1, HACE1, HAL, HAVCR2, HCAR2, HCAR3,
HCN2, HDAC5, HDGF, HEBP2, HENMT1, HERC2, HIF1A, HJURP, HNRNPUL2, HOMER2, HOOK2, HP1BP3, HPGDS, HRNR, HS3ST6, HSDL1, HSPA1A, HSPA1B, ICMT, IFITM1, IFITM3, IFT140, IFT20, IFT70A, IFT70B,
IKZF2, IL13RA1, IL17RC, IL17RE, IL18, IL1R2, IL1RAP, IL1RN, IL20RA, IL20RB, IL22RA1, IL33, IL34, IL36B, IL36G, IL36RN, IL7R, INAVA, INKA2, INPP5B, IQGAP1, IRF6, ITGA6, ITGAV, ITGB4,
ITPKC, ITPR2, ITPR3, ITSN2, JAG2, JMJD1C, JPT2, JUP, KANK1, KCNJ15, KCNK4, KCNV1, KCTD1, KCTD15, KCTD4, KDM1B, KDM4C, KDM6A, KIAA1191, KIF21A, KIF4A, KIF4B, KLC3, KLF3, KLF5,
KLF8, KLHL17, KLHL18, KLK11, KLK5, KLK7, KLK8, KLRG2, KPRP, KPTN, KRCC1, KREMEN2, KRT1, KRT10, KRT14, KRT15, KRT23, KRT5, KRT77, KRT78, KRTDAP, L1CAM, L3MBTL3, LAD1, LAMA3,
LAMB3, LAMC2, LANCL1, LAPTM4B, LGALS3, LGALS7, LGALS7B, LIG3, LIMK2, LIPM, LIPN, LITAF, LLGL2, LMNA, LONRF3, LPAR5, LPCAT2, LPO, LRBA, LRCH1, LRP4, LRRC1, LRRC45, LRRC8E, LRRCC1,
LSM10, LTB4R2, LY6D, LY6G6C, LY6G6E, LYRM1, MAD2L2, MADD, MALL, MANEAL, MAOA, MAP2K4, MAP4K3, MAPK1, MAPKAP1, MAPKAPK3, MARCHF9, MARK2, MARVELD2, MARVELD3, MB21D2, MBNL3, MBOAT2, MCC, MCM6,
MCM9, MCTP2, MED14, MEGF6, MEI4, MEX3C, MFSD1, MFSD6, MICU1, MICU2, MIER2, MIGA2, MIMS2, MINDY3, MIR3064, MLST8, MMAA, MMGT1, MORC3, MOXD1, MPIG6B, MPPE1, MPRIP, MRGPRX2, MRGPRX3,
MRGPRX4, MSL3, MST1R, MTA2, MTA3, MTHFD1, MTM1, MUC15, MVK, MYO19, MYO1D, MYO1E, NAB1, NANS, NAT1, NAT2, NBEAL2, NCAPH2, NCCRP1, NCKAP1, NCS1, NDEL1, NDOR1, NEK1, NEMP2,
NET1, NEU3, NEURL1B, NFATC3, NFKB1, NHSL1, NHSL3, NIBAN2, NIPAL2, NIPAL4, NIPBL, NKPD1, NPBWR1, NPEPPS, NPL, NR6A1, NRBP1, NRDC, NRIP3, NRM, NSF, NUDCD1, NUP210L, NXPH3, NXT2,
OAS1, OGA, OGFRL1, OLFM2, OLIG1, ORM1, ORM2, ORMDL2, OSBPL1A, OSBPL5, P2RX2, P2RY1, P2RY13, P3H4, PAFAH2, PAK1, PAK3, PAK6, PAPSS1, PAQR4, PAQR5, PARD3, PARD6G, PARP1, PARP2,
PARS2, PARVG, PCDH7, PCDHGB8P, PCYOX1, PDCD2L, PDCD6IP, PDCL, PDE12, PDLIM1, PDLIM2, PDPK1, PDPK2P, PDS5B, PDXDC1, PDXDC2P, PDZK1IP1, PEF1, PEPD, PERM1, PERP, PGAP1, PGAP2, PGLYRP4, PGS1,
PHF19, PHLDB3, PHTF1, PHYHIP, PIGA, PIGG, PIGH, PIGO, PIK3C2G, PIK3CB, PISD, PKIB, PKMYT1, PKP1, PKP4, PLA2G2F, PLA2G3, PLA2G4A, PLA2G4F, PLCB3, PLCH2, PLCXD1, PLEK2, PLEKHA5, PLEKHG6,
PLEKHN1, PLP2, PLPP2, PLPP6, PLS1, PLXDC2, PLXNA3, PLXNB1, POLA1, POLD1, POLG, POLK, POLM, POLR3G, POMT1, POU2F3, PPFIA3, PPFIA4, PPL, PPP1CC, PPP1R13L, PPP1R14C, PPP2R1A, PPP2R5C, PPP2R5E,
PPP5C, PRDM7, PRDM9, PRIM1, PRIMPOL, PRKCD, PRKDC, PROM2, PRRG2, PRSS16, PSAPL1, PSAT1, PSD4, PTDSS1, PTGES, PTGFRN, PTGR1, PTGS1, PTK6, PTPN13, PTPN14, PTPN6, PTPRD, PTPRF, PWWP2B,
PYCARD, QRICH1, RAB10, RAB11FIP1, RAB14, RAB18, RAB25, RAB27B, RAB38, RAB3D, RAB40C, RAB5C, RAB7B, RAB8B, RABEP2, RABGAP1, RABGAP1L, RABL6, RALBP1, RANBP9, RAPGEF6, RAPGEFL1, RARG, RASAL1, RASGRP1,
RASL10A, RASSF5, RASSF7, RB1CC1, RBBP8, RBL1, RBSN, RDH12, RDH16, RECQL5, REEP3, RELL1, REV3L, RFC1, RGMB, RGN, RGS12, RGS20, RGS9, RHBDL2, RHBG, RHO, RHOD, RHOT1, RHOU,
RHOXF1, RIN1, RINT1, RIPK4, RIPOR3, RNF103-CHMP3, RNF121, RNF168, RNF217, RNF225, RNF227, RNH1, RNPEPL1, RPS6KA4, RPS6KA6, RRAGA, RREB1, RSPO3, RTKN, RTN3, RTTN, RUBCN, RUFY1, RXRA, S100A10,
S100A11, S1PR5, SACK1B, SACK1F, SAMD10, SBSN, SCAMP1, SCAP, SCEL, SCGB1A1, SCIN, SCML2, SCRIB, SDC1, SDC4, SDCBP2, SDR16C5, SDR9C7, SEBOX, SEC14L2, SELENOI, SELENOO, SEMA3F, SEPTIN5, SEPTIN8,
SERPINA12, SERPINB10, SERPINB2, SERPINB3, SERPINB4, SERPINB5, SERPINB7, SERPINB8, SFT2D2, SFXN5, SGPP1, SH3BGRL2, SH3BP1, SH3D19, SH3GL1, SH3GL2, SH3GLB2, SH3RF2, SHISA7, SHTN1, SIPA1L3, SIRT6, SKAP2, SLC10A3, SLC11A2,
SLC19A2, SLC1A4, SLC22A4, SLC23A1, SLC24A3, SLC25A17, SLC25A38, SLC2A12, SLC2A5, SLC35F5, SLC38A2, SLC46A1, SLC49A3, SLC52A3, SLC5A1, SLC6A2, SLC6A20, SLC6A4, SLC6A8, SLC6A9, SLC71A2, SLC7A4, SLCO3A1, SLFN11, SLFN13,
SLITRK6, SLURP1, SMAP1, SMG1, SMIM24, SMIM5, SNX1, SNX2, SNX27, SNX7, SOWAHC, SOX15, SP1, SP3, SPAG1, SPHK1, SPHK2, SPICE1, SPINK5, SPRYD3, SPSB3, SPTLC2, SPTLC3, SRCIN1, SRGAP2,
SRPK1, SRPK2, SS18, SSH3, STAG3, STAM2, STAP2, STK24, STRN4, STX12, STX19, STXBP5, SUDS3, SUGP2, SUMF2, SUSD2, SVOPL, SYNE2, SYTL1, TACSTD2, TAF1C, TANC1, TAOK1, TAX1BP1, TBC1D1,
TBC1D14, TCF19, TDRD3, TEAD3, TECR, TEDC2, TEPSIN, TESC, THEM5, THOP1, TIAM1, TJP3, TLCD3A, TM9SF1, TMC6, TMCO4, TMEM123, TMEM125, TMEM154, TMEM177, TMEM184A, TMEM231, TMEM260, TMEM45A, TMEM50B,
TMEM59L, TMEM65, TMEM79, TMOD3, TMPPE, TMPRSS13, TMPRSS4, TNFAIP1, TNFRSF1A, TNS4, TOE1, TOGARAM2, TOLLIP, TONSL, TOP1MT, TOPBP1, TOR4A, TP63, TP73, TPD52L2, TPK1, TPP1, TPRG1, TPRN, TRAF6,
TRAPPC12, TRAPPC3, TREX2, TRIAP1, TRIM13, TRIM2, TRIM29, TRIM7, TRIOBP, TRIP11, TRMT2B, TRPC2, TRPV6, TSPAN5, TSPAN9, TTC39A, TTC39B, TTC7A, TTK, TTPAL, TUBB2A, TUBB4B, TUBGCP2, TUBGCP3, TUFT1,
TULP4, TWSG1, TYMP, TYRO3, UBA3, UBAC2, UBASH3B, UBE2Z, UBE3C, UBE4A, UBTD1, UEVLD, UGGT1, UNC13B, UNC13D, UPK3B, USP10, USP20, USP22, USP34, USP4, USP46, USP7, UTY, VGLL3,
VIPR1, VOPP1, VPS13A, VPS33B, VRK2, VTI1A, WDR13, WDR20, WDR41, WDR5B, WDR76, WFDC5, WIPI2, WIZ, WNT10A, WNT3, WNT3A, WNT7B, XKR5, XPNPEP1, YAP1, YIF1A, YIPF2, YPEL2, ZBTB7B,
ZCWPW1, ZDHHC2, ZDHHC3, ZDHHC9, ZFAND2B, ZFP36L2, ZFP41, ZFP57, ZFYVE9, ZMAT3, ZMIZ2, ZNF2, ZNF324, ZNF324B, ZNF341, ZNF367, ZNF419, ZNF706, ZNF707, ZNF773, ZNF791, ZNF846, ZSCAN18, ZSCAN22

Gene list: Up-regulated Genes In Skin Of HD Q175 Mice PMID26900923
Study: PMID:26900923
